Organism: Homo sapiens
Source: Enrichr library LINCS L1000 Chem Pert
Set type: genes differentially expressed after treatment with a drug or compound
Resource: https://clue.io/

Up-regulated or higher (83):
- ABCA5 (ATP binding cassette subfamily A member 5)
- ADCK2 (aarF domain containing kinase 2)
- ANKEF1 (ankyrin repeat and EF-hand domain containing 1)
- ANKRD26 (ankyrin repeat domain 26)
- ANO10 (anoctamin 10)
- AP2S1 (adaptor related protein complex 2 subunit sigma 1)
- APOE (apolipoprotein E)
- ARID5B (AT-rich interaction domain 5B)
- ASS1 (argininosuccinate synthase 1)
- ATG9A (autophagy related 9A)
- ATP2B3 (ATPase plasma membrane Ca2+ transporting 3)
- AURKA (aurora kinase A)
- BNIP3L (BCL2 interacting protein 3 like)
- C11orf71 (chromosome 11 open reading frame 71)
- C6orf62 (chromosome 6 open reading frame 62)
- CALM1 (calmodulin 1)
- CASP1 (caspase 1)
- CCKAR (cholecystokinin A receptor)
- CCL5 (C-C motif chemokine ligand 5)
- CCN2 (cellular communication network factor 2)
- CCND3 (cyclin D3)
- CD44 (CD44 molecule (IN blood group))
- CDC40 (cell division cycle 40)
- CDC45 (cell division cycle 45)
- CDKN2A (cyclin dependent kinase inhibitor 2A)
- CMA1 (chymase 1)
- CRBN (cereblon)
- CREB3L1 (cAMP responsive element binding protein 3 like 1)
- DERA (deoxyribose-phosphate aldolase)
- DICER1 (dicer 1, ribonuclease III)
- DLK2 (delta like non-canonical Notch ligand 2)
- DPY19L2P2 (DPY19L2 pseudogene 2)
- EDEM3 (ER degradation enhancing alpha-mannosidase like protein 3)
- EEF1D (eukaryotic translation elongation factor 1 delta)
- EPS8 (EGFR pathway substrate 8, signaling adaptor)
- FAM120A (family with sequence similarity 120 member A)
- FBXO24 (F-box protein 24)
- FBXO38 (F-box protein 38)
- FN1 (fibronectin 1)
- GALNS (galactosamine (N-acetyl)-6-sulfatase)
- GALR2 (galanin receptor 2)
- GLRA2 (glycine receptor alpha 2)
- GRB10 (growth factor receptor bound protein 10)
- HADHA (hydroxyacyl-CoA dehydrogenase trifunctional multienzyme complex subunit alpha)
- HEBP1 (heme binding protein 1)
- HSPH1 (heat shock protein family H (Hsp110) member 1)
- IFT122 (intraflagellar transport 122)
- IGFBP1 (insulin like growth factor binding protein 1)
- IGFBP2 (insulin like growth factor binding protein 2)
- IGHM (immunoglobulin heavy constant mu)
- ITGB3 (integrin subunit beta 3)
- ITM2B (integral membrane protein 2B)
- JMJD7 (jumonji domain containing 7)
- KDM4A (lysine demethylase 4A)
- KIF18B (kinesin family member 18B)
- KYAT3 (kynurenine aminotransferase 3)
- LDLRAD4 (low density lipoprotein receptor class A domain containing 4)
- NOS3 (nitric oxide synthase 3)
- NPBWR2 (neuropeptides B and W receptor 2)
- NPRL3 (NPR3 like, GATOR1 complex subunit)
- NR0B2 (nuclear receptor subfamily 0 group B member 2)
- NR2F6 (nuclear receptor subfamily 2 group F member 6)
- PMP22 (peripheral myelin protein 22)
- PMPCA (peptidase, mitochondrial processing subunit alpha)
- PNLIPRP2 (pancreatic lipase related protein 2 (gene/pseudogene))
- PRCP (prolylcarboxypeptidase)
- PRPF18 (pre-mRNA processing factor 18)
- PYY (peptide YY)
- RAD50 (RAD50 double strand break repair protein)
- RARB (retinoic acid receptor beta)
- SLC27A3 (solute carrier family 27 member 3)
- SOS2 (SOS Ras/Rho guanine nucleotide exchange factor 2)
- ST3GAL6 (ST3 beta-galactoside alpha-2,3-sialyltransferase 6)
- SUV39H1 (SUV39H1 histone lysine methyltransferase)
- TAF1A (TATA-box binding protein associated factor, RNA polymerase I subunit A)
- TRIB1 (tribbles pseudokinase 1)
- UBE2C (ubiquitin conjugating enzyme E2 C)
- WSB2 (WD repeat and SOCS box containing 2)
- ZNF329 (zinc finger protein 329)
- ZNF839 (zinc finger protein 839)
- ZNF84 (zinc finger protein 84)
- ZNRF4 (zinc and ring finger 4)
- ZP2 (zona pellucida glycoprotein 2)

Down-regulated or lower (98):
ABCB7 ACTL7A ADAM28 ADCY9 ADK ADRB3 ANXA2P1 APEX1 ASIC2 ATP5MJ AURKA BABAM2 CACNB1 CAD CALB2 CAPNS1 CAPRIN1 CD84 CDHR1 CENPE CEP85 CFLAR CHRDL1 CHRM3 COL19A1
COL4A3 COMP COQ8A COX5B CROCCP3 CSPG5 CTLA4 CTRB2 CTSE CTSK CTTN CUL9 DAXX DSP DTNA DUX1 DYNLL1 EIF2B3 ELK4 ELOVL5 ERGIC3 ETFB EXT1 EYA2 FBLN1
FCER2 FERMT2 FEZ2 FOXD2 GAP43 GCLC GFPT1 GGCX GYG2 HAVCR1 IFNA21 IFRD1 IL17RB IL4R ILK INE1 INF2 ING1 ITGB5 KAT6A KCNJ5 KRT10 L1CAM LAGE3 LRP3
MGRN1 MIA2 MIIP NIPSNAP1 NR2E3 OR1D2 OTUB1 PCM1 PDHX PLK1 POU5F1P4 PPFIBP2 PPIB PPID PTPN13 PTPRO SKA1 TGFB2 TLR5 TMED10 ULK2 YKT6 ZFAND5

Gene set: CPC006 SNUC5 6H-BRD-A36630025-0.35
